Pro-Angiogenic Ginsenoside Rh1 Leakage GSE116121 1
Homo sapiens, Enrichr library RNAseq Automatic GEO Signatures Human

Study: GSE116121
Set type: genes differentially expressed between conditions of a GEO RNA-seq study

Up-regulated or higher (250):
ABCG1 ABL2 AC006011.4 AC006486.9 AC007256.5 AC007326.1 AC008522.1 AC012314.1 AC012314.2 AC012314.3 AC012314.4 AC012314.5 AC012314.6 AC068533.7 AC074019.2 AC092933.4 AC093724.2 AC112198.1 AC127070.1 AC138517.6 ACER3 ACTG1P20 ADAMTS7P4 ADAMTS9 AL513122.2
ANK2 ANKS1B ARHGAP24 ARHGEF5 ARMC6 ARPIN-AP3S2 ARSD ATXN1 AXIN2 B3GNT9 BACH1 BCAS1 BMP2 BMP8B C16orf95 CALHM5 CCDC183 CCDC192 CCDC71 CDCA4P1 CDKN1B CFAP206 CH17-431G21.1 CITED2 CKS1BP3
CLK4 CMTM1 CNNM2 COL10A1 CTD-2132N18.3 CTD-2135J3.4 CTD-2369P2.12 CTD-2545G14.7 CTSV CYP2T1P DCAF16 DHRS4L2 DOCK2 DUS4L EPHX1 ETAA1 ETV7 EXOC3L4 FAM163A FAM185BP FAM221B FAT2 FAXC FBXO32 FEM1A
FILIP1L FSD2 GAD2 GALNT16 GALNT6 GJA9 GLB1L GPRASP3 GRM4 GTF2H2C GVQW1 H4C15 HAUS4 HCG27 HFM1 HIGD1B HIGD2A HLX HNRNPA1P35 HSD3B7 HSPD1P11 IFIT3 IGFL2 IGSF6 IL17RD
IL1RAPL1 INHBA IPPK IQCJ-SCHIP1 KBTBD11-OT1 KBTBD8 KLHL21 LIG1 MAP9 MARCHF1 MBLAC2 MCC MCRS1 MEF2C MFSD12 MMACHC MMP11 MOG MTCO3P29 MTCYBP32 MTERF2 MTND1P9 MTND2P28 MTND4P15 NAALADL2
NAMPTP1 NCBP2AS2 NECAB1 NFIL3 NLGN3 NOS1AP NT5C1B NTHL1 NUDT16L2P OR2A9P ORAI1 OXCT2P1 PALM PDE4D PDE7B PDIK1L PDZK1P1 PFN1P8 PGAM1P5 PGAP2 PHB1P9 PIK3R1 PKD2L2 PLGLB2 PLIN5
POC1A PODNL1 PPFIBP2 PPP1R14BP3 PPP1R15A PRH1-PRR4 PRPF31 PSMG4 PTPN13 PTPN23 PWP2 PYROXD1 QSOX2 RBBP4P2 RCSD1 RIMBP3B RNASEK-C17orf49 RP1-272E8.1 RP11-178C3.6 RP11-17E4.1 RP11-291L22.9 RP11-308D16.2 RP11-320P11.1 RP11-330L19.2 RP11-34P1.1
RP11-371A22.1 RP11-443P15.2 RP11-444E17.6 RP11-453E17.3 RP11-468E2.1 RP11-507K12.1 RP11-507M3.1 RP11-56B16.1 RP11-578F21.1 RP11-61L23.2 RP11-61N20.3 RP11-631M21.7 RP11-635N19.2 RP11-667M19.9 RPL5P4 RPL7AP65 RPS15AP16 RUNX1 SAC3D1 SART1 SETP6 SGPP2 SH3GL1P1 SIKE1 SLC25A39P1
SLC30A1 SLC35B3 SLC35C1 SMG1P3 SMIM11B SMN1 SNAPC2 SNX20 SNX32 SPSB2 STX16-NPEPL1 SULT1A2 SV2C SVOP TBC1D8 TCEA1P2 TEF THNSL2 TKFC TLR1 TM6SF1 TMEM154 TMEM222 TNFRSF11A TREX1
TRIB1 TRIM60P14 TSHZ1 TXNIP ULK4P3 VGLL3 WDR18 WI2-1896O14.1 ZC3H12C ZFPL1 ZGLP1 ZMYM6 ZNF17 ZNF213 ZNF223 ZNF23 ZNF317 ZNF358 ZNF496 ZNF524 ZNF551 ZNF697 ZNF699 ZNF8-ERVK3-1 ZNRD2

Down-regulated or lower (250):
PLXNC1, UHRF2, TOB2, DNAJB1, FOSB, FERP1, BEST2, CYBRD1, POLR2J4, AIFM2, H2BW2, DUSP1, H4C16, NR4A1, LYST, MTNAP1, COL4A4, SOCS3, SOX7, ZBTB9, SVIL2P, ONECUT1, CSNK1G1, RUFY3, CTSK,
ZFP36L1, NBPF9, NAPEPLD, GAS7, DIP2A, PIM3, ARID4A, SPRED3, HMGB1P10, KIAA0753, NKPD1, TTC13, EML5, AMN, TNFRSF11B, SGK1, PWWP2A, ANKLE1, S100A6, EPHA2, SNAI1, RHOB, ISCA1P1, RP11-717K11.2, HRH1,
ARHGEF40, QRICH2, ID3, KDM6B, EPOP, HTRA2, MICE, AC240274.1, DDIT4, SH3TC1, CMPK2, SMN2, GDF15, USPL1, STON2, ZNF337, PPP1R13B, AGO3, CLCN3P1, PLK3, TCIM, SMAD6, TSC22D3, GLRB, ZNF133,
HIVEP1, AIP, RP11-321N4.5, GLCCI1, RNF145, PSD4, ZBTB40, NBPF10, SKIL, KLF10, SOBP, UBN2, DUSP5, ZMYM1, CH507-42P11.8, FAM156B, MTCL2, AC002400.1, CBFA2T2, SOCS7, GALNT3, SENP3-EIF4A1, TTBK2, KCNH3, GOLGA6L4,
MUC6, CCN1, HOXB9, ZNF233, ACR, ITGA2B, ARMC3, MYZAP, EPHX4, TVP23C-CDRT4, URAHP, GCSHP5, ANO8, RNF39, SORCS2, CGB7, ARID3A, JUN, PPP1R18, PDC, EPHA1, SUFU, KBTBD7, FCF1P5, ZNF251,
RP11-123K3.4, GRIN2C, RP5-1021I20.4, RP11-1070B7.1, MAPT, CACYBPP1, HIC1, KLF2P4, CSF3, GPR161, TRMT1L, KANSL1, CCDC170, RP11-298I3.5, MIEF2, EEF1A1P13, CTD-2124B8.2, ZSCAN31, SLC39A6, HSPA1A, AC000095.12, NMRK1, UBTD2, CLEC1B, BNIP3P37,
NBPF15, SPTBN5, ABC14-864958H18.2, BMPR1A, RP11-761N21.2, APCDD1, MAP3K10, MDM2, SHOC1, SPRY4, HERC2P2, KLF4, LDLR, NBPF19, AC011330.5, IER2, RP11-192N10.2, SLC5A2, NFYA, ID1, RP11-292B8.2, TBCCD1, ATF3, MRPL23, TMEM266,
ISY1-RAB43, SHANK3, CTD-2021K4.1, CREB1, SRARP, LHPP, SOX13, ATG9B, HCN3, UPF3A, LONRF1, SNRPG, CTD-2583A14.10, TBC1D3K, CH17-258A22.4, SPSB1, ANKRD1, ZNF248, FAM47E-STBD1, NBPF20, PTGDS, JMJD7, RPLP1, BMS1P11, RPS9,
SBDSP1, JADE2, PLEKHO2, RGN, ZNF280B, SAT1, FAM222B, RP11-478C1.8, RPL13AP5, ADGRF2P, NBPF2P, RP11-552F3.12, AHDC1, JRKL, NBPF26, DNAL1, MYBL1, DOK6, TMED7-TICAM2, CICP3, STAG3L1, STK38, DNAAF8, PLA2G4B, BCKDHA,
CDK7, ZMYM2, CCDC28B, HES1, DDI2, MAP3K12, ZNF883, GDPD3, ZNF75A, LDLRAD2, CKS2, AC107983.4, STIMATE-MUSTN1, ZDHHC6, TMEM184A, KRT8P39, GADD45B, BCORL1, MCL1, PFN1P6, TYW1B, RP11-80H18.3, ARHGEF2, EDN1, VWA7
